# CPC008 VCAP 6H-BRD-K42021584-10.0

Organism: Homo sapiens
Source: Enrichr library LINCS L1000 Chem Pert
Set type: genes differentially expressed after treatment with a drug or compound
Resource: https://clue.io/

Up-regulated or higher (16):
- ADAM28 (ADAM metallopeptidase domain 28)
- ART3 (ADP-ribosyltransferase 3 (inactive))
- ATP2B3 (ATPase plasma membrane Ca2+ transporting 3)
- ATP6V1D (ATPase H+ transporting V1 subunit D)
- CD27 (CD27 molecule)
- CDKN2D (cyclin dependent kinase inhibitor 2D)
- HTR3A (5-hydroxytryptamine receptor 3A)
- ITCH (itchy E3 ubiquitin protein ligase)
- LRP3 (LDL receptor related protein 3)
- OGFRL1 (opioid growth factor receptor like 1)
- PIP4K2B (phosphatidylinositol-5-phosphate 4-kinase type 2 beta)
- PPP2R5D (protein phosphatase 2 regulatory subunit B'delta)
- SKIC2 (SKI2 subunit of superkiller complex)
- TMED5 (transmembrane p24 trafficking protein 5)
- TOX (thymocyte selection associated high mobility group box)
- ZRSR2 (zinc finger CCCH-type, RNA binding motif and serine/arginine rich 2)

Down-regulated or lower (14):
- ALOX5AP (arachidonate 5-lipoxygenase activating protein)
- AQP9 (aquaporin 9)
- BATF (basic leucine zipper ATF-like transcription factor)
- CACYBP (calcyclin binding protein)
- CASKIN2 (CASK interacting protein 2)
- CCDC144A (coiled-coil domain containing 144A)
- CEP97 (centrosomal protein 97)
- DLGAP1 (DLG associated protein 1)
- DSG2 (desmoglein 2)
- ELAC2 (elaC ribonuclease Z 2)
- FBXO9 (F-box protein 9)
- KATNA1 (katanin catalytic subunit A1)
- RASGRF1 (Ras protein specific guanine nucleotide releasing factor 1)
- RB1 (RB transcriptional corepressor 1)
